Organism: Homo sapiens
Source: Harmonizome dataset Tahoe Therapeutics Tahoe 100M Perturbation Atlas
Set type: drug perturbation
Association: gene-drug perturbation associations by differential expression of gene following drug perturbation
Measurement: gene expression by RNA-seq

Increased expression (100):
- BTBD9 (BTB domain containing 9)
- EPSTI1 (epithelial stromal interaction 1)
- ZMYND8 (zinc finger MYND-type containing 8)
- NDRG1 (N-myc downstream regulated 1)
- ARHGAP26 (Rho GTPase activating protein 26)
- MBNL2 (muscleblind like splicing regulator 2)
- PHF3 (PHD finger protein 3)
- PRKCA (protein kinase C alpha)
- TXNIP (thioredoxin interacting protein)
- SQSTM1 (sequestosome 1)
- SORBS1 (sorbin and SH3 domain containing 1)
- P4HA1 (prolyl 4-hydroxylase subunit alpha 1)
- MGAT5 (alpha-1,6-mannosylglycoprotein 6-beta-N-acetylglucosaminyltransferase)
- FNDC3B (fibronectin type III domain containing 3B)
- GNPDA1 (glucosamine-6-phosphate deaminase 1)
- GFPT1 (glutamine--fructose-6-phosphate transaminase 1)
- LOC112694756 (uncharaterized LOC112694756)
- MBOAT2 (membrane bound glycerophospholipid O-acyltransferase 2)
- KIF16B (kinesin family member 16B)
- PCK1 (phosphoenolpyruvate carboxykinase 1)
- FMN1 (formin 1)
- CMIP (c-Maf inducing protein)
- MYH9 (myosin heavy chain 9)
- RAD51B (RAD51 paralog B)
- NCKAP5 (NCK associated protein 5)
- RUNX1 (RUNX family transcription factor 1)
- SYNE2 (spectrin repeat containing nuclear envelope protein 2)
- AGAP1 (ArfGAP with GTPase domain, ankyrin repeat and PH domain 1)
- DDX60 (DExD/H-box helicase 60)
- IRF1 (interferon regulatory factor 1)
- FAT1 (FAT atypical cadherin 1)
- MSI2 (musashi RNA binding protein 2)
- BCLAF1 (BCL2 associated transcription factor 1)
- ATP2C2 (ATPase secretory pathway Ca2+ transporting 2)
- SH3PXD2A (SH3 and PX domains 2A)
- EZR (ezrin)
- RALGAPA2 (Ral GTPase activating protein catalytic subunit alpha 2)
- UBAC2 (UBA domain containing 2)
- TRIO (trio Rho guanine nucleotide exchange factor)
- DNAJC15 (DnaJ heat shock protein family (Hsp40) member C15)
- B4GALT5 (beta-1,4-galactosyltransferase 5)
- EGLN3 (egl-9 family hypoxia inducible factor 3)
- ATXN1 (ataxin 1)
- ERRFI1 (ERBB receptor feedback inhibitor 1)
- ARHGEF10L (Rho guanine nucleotide exchange factor 10 like)
- PDIA3 (protein disulfide isomerase family A member 3)
- AHNAK (AHNAK nucleoprotein)
- NEDD9 (neural precursor cell expressed, developmentally down-regulated 9)
- KLF5 (KLF transcription factor 5)
- IFNGR1 (interferon gamma receptor 1)
- GRK3 (G protein-coupled receptor kinase 3)
- YWHAZ (tyrosine 3-monooxygenase/tryptophan 5-monooxygenase activation protein zeta)
- PGK1 (phosphoglycerate kinase 1)
- CHST11 (carbohydrate sulfotransferase 11)
- AFF1 (ALF transcription elongation factor 1)
- ZKSCAN1 (zinc finger with KRAB and SCAN domains 1)
- PTBP3 (polypyrimidine tract binding protein 3)
- UBR2 (ubiquitin protein ligase E3 component n-recognin 2)
- HDAC4 (histone deacetylase 4)
- RBM39 (RNA binding motif protein 39)
- DSCAML1 (DS cell adhesion molecule like 1)
- EHF (ETS homologous factor)
- GBE1 (1,4-alpha-glucan branching enzyme 1)
- ERO1A (endoplasmic reticulum oxidoreductase 1 alpha)
- LRBA (LPS responsive beige-like anchor protein)
- RAB1A (RAB1A, member RAS oncogene family)
- HSP90B1 (heat shock protein 90 beta family member 1)
- PARP14 (poly(ADP-ribose) polymerase family member 14)
- FOS (Fos proto-oncogene, AP-1 transcription factor subunit)
- PRELID2 (PRELI domain containing 2)
- SEC61A1 (SEC61 translocon subunit alpha 1)
- RREB1 (ras responsive element binding protein 1)
- SLC22A23 (solute carrier family 22 member 23)
- CHST15 (carbohydrate sulfotransferase 15)
- PTEN (phosphatase and tensin homolog)
- LPCAT1 (lysophosphatidylcholine acyltransferase 1)
- CDC42BPA (CDC42 binding protein kinase alpha)
- ESYT2 (extended synaptotagmin 2)
- IRS2 (insulin receptor substrate 2)
- ABHD2 (abhydrolase domain containing 2, acylglycerol lipase)
- NR6A1 (nuclear receptor subfamily 6 group A member 1)
- SCARB1 (scavenger receptor class B member 1)
- STAT1 (signal transducer and activator of transcription 1)
- NPSR1 (neuropeptide S receptor 1)
- DSPP (dentin sialophosphoprotein)
- PARP4 (poly(ADP-ribose) polymerase family member 4)
- STS (steroid sulfatase)
- SCD (stearoyl-CoA desaturase)
- FUT8 (fucosyltransferase 8)
- AHI1 (Abelson helper integration site 1)
- EPHB2 (EPH receptor B2)
- OARD1 (O-acyl-ADP-ribose deacylase 1)
- PATJ (PATJ crumbs cell polarity complex component)
- UBL3 (ubiquitin like 3)
- RAB11FIP1 (RAB11 family interacting protein 1)
- TMEM51 (transmembrane protein 51)
- HIVEP3 (HIVEP zinc finger 3)
- ARHGAP32 (Rho GTPase activating protein 32)
- MACC1 (MET transcriptional regulator MACC1)
- PACSIN2 (protein kinase C and casein kinase substrate in neurons 2)

Decreased expression (100):
- PTMA (prothymosin alpha)
- TPT1 (tumor protein, translationally-controlled 1)
- NFAT5 (nuclear factor of activated T cells 5)
- GAPDH (glyceraldehyde-3-phosphate dehydrogenase)
- LCN2 (lipocalin 2)
- RPL35A (ribosomal protein L35a)
- B2M (beta-2-microglobulin)
- AREG (amphiregulin)
- INTS6 (integrator complex subunit 6)
- FTL (ferritin light chain)
- VCL (vinculin)
- RPS6 (ribosomal protein S6)
- RPL23 (ribosomal protein L23)
- TMSB10 (thymosin beta 10)
- RPL34 (ribosomal protein L34)
- RAB7A (RAB7A, member RAS oncogene family)
- RPL31 (ribosomal protein L31)
- RPS8 (ribosomal protein S8)
- IFI6 (interferon alpha inducible protein 6)
- EGR1 (early growth response 1)
- RPL19 (ribosomal protein L19)
- HCN1 (hyperpolarization activated cyclic nucleotide gated potassium channel 1)
- MT2A (metallothionein 2A)
- RPL11 (ribosomal protein L11)
- RPL37A (ribosomal protein L37a)
- C6orf132 (chromosome 6 open reading frame 132)
- RPS24 (ribosomal protein S24)
- HSP90AA1 (heat shock protein 90 alpha family class A member 1)
- RPS19 (ribosomal protein S19)
- TJP1 (tight junction protein 1)
- WSB1 (WD repeat and SOCS box containing 1)
- RPL26 (ribosomal protein L26)
- GNB1 (G protein subunit beta 1)
- EIF2S2 (eukaryotic translation initiation factor 2 subunit beta)
- IER3 (immediate early response 3)
- RPL9 (ribosomal protein L9)
- GCC2 (GRIP and coiled-coil domain containing 2)
- BAIAP2L1 (BAR/IMD domain containing adaptor protein 2 like 1)
- SLC38A2 (solute carrier family 38 member 2)
- RPS25 (ribosomal protein S25)
- ACTG1 (actin gamma 1)
- RPS27 (ribosomal protein S27)
- RPS27A (ribosomal protein S27a)
- RPL7A (ribosomal protein L7a)
- ERN1 (endoplasmic reticulum to nucleus signaling 1)
- XAF1 (XIAP associated factor 1)
- PRRC2C (proline rich coiled-coil 2C)
- PLSCR2 (phospholipid scramblase 2)
- SP100 (SP100 nuclear body protein)
- TNFRSF21 (TNF receptor superfamily member 21)
- NT5C2 (5'-nucleotidase, cytosolic II)
- S100A10 (S100 calcium binding protein A10)
- TNS4 (tensin 4)
- HLA-B (major histocompatibility complex, class I, B)
- RAB10 (RAB10, member RAS oncogene family)
- RPL7L1 (ribosomal protein L7 like 1)
- AKAP13 (A-kinase anchoring protein 13)
- LOC102724023 (glutamine amidotransferase class 1 domain containing 3B)
- ATF4 (activating transcription factor 4)
- RPS13 (ribosomal protein S13)
- EIF1 (eukaryotic translation initiation factor 1)
- RSAD2 (radical S-adenosyl methionine domain containing 2)
- SLC12A2 (solute carrier family 12 member 2)
- TM4SF19 (transmembrane 4 L six family member 19)
- RPL12 (ribosomal protein L12)
- UQCRB (ubiquinol-cytochrome c reductase binding protein)
- SLC38A1 (solute carrier family 38 member 1)
- RPLP1 (ribosomal protein lateral stalk subunit P1)
- SMURF2 (SMAD specific E3 ubiquitin protein ligase 2)
- YWHAB (tyrosine 3-monooxygenase/tryptophan 5-monooxygenase activation protein beta)
- CATSPERB (catsper channel auxiliary subunit beta)
- DNAJA1 (DnaJ heat shock protein family (Hsp40) member A1)
- RPLP2 (ribosomal protein lateral stalk subunit P2)
- RIGI (RNA sensor RIG-I)
- BCL2L1 (BCL2 like 1)
- RPS16 (ribosomal protein S16)
- KTN1 (kinectin 1)
- RPS29 (ribosomal protein S29)
- RPS23 (ribosomal protein S23)
- RPS3 (ribosomal protein S3)
- RPL36A (ribosomal protein L36a)
- PMP22 (peripheral myelin protein 22)
- ITGA2 (integrin subunit alpha 2)
- VIM (vimentin)
- RPS14 (ribosomal protein S14)
- PDE4D (phosphodiesterase 4D)
- KPNB1 (karyopherin subunit beta 1)
- RCOR1 (REST corepressor 1)
- SLC20A2 (solute carrier family 20 member 2)
- ERBIN (erbb2 interacting protein)
- ZSWIM6 (zinc finger SWIM-type containing 6)
- MCTP1 (multiple C2 and transmembrane domain containing 1)
- RPL37 (ribosomal protein L37)
- S100A11 (S100 calcium binding protein A11)
- SLC7A11 (solute carrier family 7 member 11)
- WASF2 (WASP family member 2)
- UBAP2 (ubiquitin associated protein 2)
- GULP1 (GULP PTB domain containing engulfment adaptor 1)
- RPS17 (ribosomal protein S17)
- SERINC5 (serine incorporator 5)

Set: Phenytoin (sodium)_COLO 205
Phenytoin (sodium) perturbation in COLO 205 cell line (Tahoe Therapeutics)
